Organism: Homo sapiens
Source: Harmonizome dataset LINCS L1000 CMAP Chemical Perturbation Consensus Signatures
Set type: small molecule perturbation
Association: gene-small molecule associations by differential expression of gene following small molecule perturbation
Measurement: gene expression by L1000 assay

Increased expression (291):
DNASE1L3, ETNK2, ADGRA3, LGMN, CNGA1, HOXA2, HOXA4, HOXA5, KLHL11, GABRA3, ILRUN, PIAS2, GBA3, ACTN3, TRHDE, NME8, GFOD1, CD5L, SERPINA4, CYP4A11, MSRA, PGLYRP1, DCUN1D4, CEP55, DEFA4,
USP46, ALB, G6PC1, GPR176, RFWD3, TROAP, CERK, AHSG, ZNF204P, PRKACA, KHK, MBL2, BMP8B, CIT, BPI, ANGPTL3, SERPIND1, GRK6, RASSF8, PLG, GOT2, KNG1, EPHX1, RIPK1, MYBPC2,
IRF2BP1, KIF2C, TLL2, SYN3, PRM2, CD2BP2, PCDH7, FSCN3, CYP2C9, KIAA0232, LILRB5, CEACAM8, GRN, KLK13, SLC22A11, NEFH, KPNA2, PROC, POU5F1B, EPX, CYP3A7, CDC25A, CELP, APOM, HSPB6,
CLTCL1, CETP, NOCT, SLC2A8, CSNK2B, P2RY13, MBNL3, GHR, AMPD1, DCP2, CTSV, ORM1, PAH, ASCC3, ZNF24, CCNE1, FUT1, CTNNA3, ASPA, YTHDF1, IL18R1, ENO3, AMBP, SOCS7, CHEK2,
KIR2DS4, B3GALT4, CPAP, EIF4EBP2, CISD1, OLFML3, BAZ1B, CPN2, GMPS, C1QTNF1, RASL11B, KLKB1, UFM1, DDX6, UGGT1, SAGE1, NAV3, KCMF1, APOH, SCN4A, TRIM37, PSTPIP2, SLC25A28, TRAPPC8, NAT8B,
ITIH2, SCARB1, XPNPEP2, GLRX5, ABCF3, IER2, TUBA4A, SCN1B, SOAT2, MAOB, SYNGR4, FGF14, SAR1A, AOC1, GLYAT, FBXW11, GIPC2, TMSB10, CUX2, SLC4A3, NACA4P, PPP2R5D, SMC6, ADRB2, KCNQ2,
GADD45A, FBXO7, HSD17B8, ATP2A3, FCGRT, MTREX, NPTX1, SPANXD, PACC1, BAG5, F3, KCNK3, HNRNPAB, C9, E2F1, SERPINF1, RBM14, MYH4, CKM, CNN2, SLC5A2, VCAM1, UBE4B, NDOR1, HIRIP3,
RASIP1, BLM, CFHR4, LIM2, CRABP1, SLC8A1, PRAMEF10, SPCS3, TENT4A, AGPAT1, FBLN5, NEUROD2, RBMXL2, PRPH2, KCNMA1, CNTN2, MYBL1, KIF11, CTF1, AFM, DUSP9, PRPF6, FOXM1, CCL25, GTF3C4,
SNX6, CRISP2, GATA1, TGM3, CCNE2, CABYR, APOC3, PKMYT1, CA10, SCAMP2, ERVMER34-1, HBB, CA11, TBC1D13, NMU, GCA, CDKL2, ANKRD2, HSD17B6, TMEM176A, C8B, PYGM, BAG6, SERPINC1, TKTL1,
ATXN7L1, GPM6A, TARDBP, NES, TBX5, JPH2, HMCES, ACTL7A, SCGB2A1, BRSK2, SERPINA7, RBM15, VAMP3, RDH16, FXYD1, DCTN5, PIP5K1C, ASGR2, H1-4, NUP50, CSRP3, CYP4F2, CSF3, HAO1, MMP8,
HOXA1, TLX3, WNT11, MYH1, SLC25A14, HIC1, RAB6A, PRG2, ELAVL2, C6, POU3F3, WFS1, ANKRD34C, LPAL2, HAAO, RNF187, TUBB4A, FOXK2, LDHA, F10, CPB2, MOSPD1, SLC7A2, LRTM1, ANKHD1,
CRYAA, AURKB, UTF1, UBE2C, ARG1, BIRC5, SERINC3, SLC38A4, MYL6, DENND2D, TREH, MFN2, ATP5F1B, BTD, SLC5A12, RAB1B

Decreased expression (180):
METTL25B DUSP4 ZNF133 ZNF334 SP100 BHLHE41 TMEM135 RRAS2 PROCR CNIH3 DSG2 DUSP10 TOGARAM1 L3MBTL1 CD55 PDLIM4 LPXN FXYD2 ETS2 EDEM1 FA2H TCEAL9 ZNF14 FNDC3A ZZZ3
SASH1 WASF3 LAT2 ZNF277 PRNP ING4 MED1 FRY ZNF426 PDIA5 MKRN3 CGREF1 SUMO4 EPOR CCR7 MTF2 ARL6IP5 LILRB4 TMEM255A ZNF557 RPP38 MORC4 ZKSCAN7 BCL6 BBS4
RPGRIP1L AKR1C3 AKR1B10 PRMT3 FADS1 HK2 CTSH POLH MCM3AP-AS1 TCHH RHBDF2 TAF1D SC5D ADORA2B PDE10A NUDT9 EPS8 NAP1L3 MTMR11 SDR39U1 ERH FLRT3 CLUHP3 DYNC1LI2 C1QTNF3
SEC31B EGFR UBA3 RECQL GCNT3 PIGB INSL4 KYNU FZD6 YIPF6 MIA GSTZ1 CATSPERB TMEM43 OPN3 CAPG SLC38A6 DZANK1 DHX40 AHCYL1 GNL3 APH1A RPS2 SERHL2 BCAR3
IRF5 REL OGG1 TMF1 DOCK4 NUDT11 PLEKHS1 TRMT11 IL2RA TSR3 ETV5 NUDT18 RGS5 TLX2 MAB21L2 MFN1 SOX11 SUCLG2 PTER BACH1 NAT9 RUFY3 MMP14 FMOD TPP2
SHFL FN1 RGS20 SLC35E1 ZNF506 WDR73 RGS1 QTRT1 LRIG1 ZNF43 PPIB AHR SLC35G2 ZNF224 MEOX2 TBC1D8B NFKBIA SNUPN FANCL TLE1 SPP1 GDE1 LINC00472 SPART SYT11
ZNF430 SLC38A1 PLEKHA1 LRRC14 SOAT1 FCGR2A CD82 TRIM66 IFT140 HEY1 PRKDC ZC3H7A C1RL ADNP SIX1 HIF1A ANXA2P2 TMC6 BAALC PRKAG2 NT5C RBM41 RPS16 HTR1E PCLAF
TSPYL5 TFCP2 ZNF85 MAGEA12 CHTOP

Gene list: BRD-K67458784
